Organism: Homo sapiens
Source: Enrichr library Sciplex Drug Perturbation Signatures 2025
Set type: genes differentially expressed after treatment with a drug or compound
Resource: https://jaspar.elixir.no/

Up-regulated or higher (500):
RPS19 PTRH2 SLC7A2 ABI2 TGFB2 H2BC5 CTSB CYTH3 FGG CREB5 TANC2 THOC2 POLR2L WAC RNF13 MGA RPS8 NCOA7 ZNF217 SEL1L MXI1 CLIP4 IL6ST PPP1R12A DHRS2
TMC1 KYNU HERC4 FGD6 KMT2C EIF4G3 USP40 AUTS2 SKAP2 GDPD1 SERPINE1 ABCA1 ARHGAP22 CEACAM20 INTS1 MAPT ADAM23 LIMA1 ATP9A SYT12 SEMA3A FLNA CD70 ARHGAP18 TPI1
CLU NDUFA2 ROCK2 SLC22A23 F2R DOCK3 PIEZO2 RPL28 SSBP2 FAM13A ITGAV LINGO2 KCNQ3 SERTAD2 MEIS2 CAV1 AKT3 CRIM1 NABP1 NMT1 VWA8 HSDL2 PLEKHH2 CD22 BMERB1
SPTBN1 RNF111 NSUN3 ZSWIM5 PPFIBP1 WWC1 H1-10 SCN9A FRMD5 CEP290 STK33 SMAD2 PLSCR4 SYN3 ARMH1 MMP24OS TGFBR2 RPL27 PRKCSH RPL26 COX6A1 NRDC KDM5B HS6ST2 TRIM2
CYP4F2 AKR1B1 RPS2 GRID1 RPL15 PCYOX1 PON2 RACK1 BASP1 NPC2 ARB2A CDYL FMN1 ACSBG1 HIF1A MACROD2 CUX1 TRIO ATAD1 HERC6 REPS2 RHOBTB1 GOLGA8B DCBLD2 CXXC1
HEATR5A ADAM22 FAM174B WDR72 MAML2 PCDH9 MBTD1 IGF1R JAK1 ATP6AP2 NPAS1 PRAG1 PLD5 RBMS1 PLD3 MYO1B EML6 RAB31 MECOM MAP3K5 KRT8 RORA MFGE8 GULP1 DNAH12
TBC1D32 RPL31 KIAA0319L ANKRD30A ZFP36L1 SLC27A2 GJD3 MYL6 BCL2L1 SCGB1D1 PTPRF KRT18 PARD3B ZFHX3 PRTG BICDL1 SIGIRR RPS9 PCED1B LIPH FBN2 ALDH1A2 DNM3 ABLIM1 SLCO3A1
RPS16 SOX4 RYBP LARP1 GNG11 IQCJ-SCHIP1 SLC38A1 MLLT3 TMC5 KSR2 TAX1BP1 LCOR RTN4 GDE1 CLTC FGA NFAT5 SKIL MYL12A VPS72 PCSK5 PKD1L2 DCXR DDX6 APLP2
PRKG1 BBLN RPS4X EGLN3 PDE4B TGIF1 NDUFB2 RPL8 TIMP2 EIF3H CADPS2 EGFR LAPTM4B PDLIM5 GAB2 ERBB4 BTBD9 EGFL7 DAD1 SLC35D4 PTMS CCDC125 EGR1 TXNRD1 PHF14
CALM2 ANXA1 PLOD2 ATP5F1B RSL1D1 LRP1B CHGB CAVIN1 STON2 UQCRQ S100A6 RPL37 TMTC2 NEBL RPL35A SAMD12 EEF2 RABGAP1L COL4A3 CYP24A1 SLC35F3 SLC23A1 LRPAP1 H3-3B SOCS6
VMP1 ATP2B4 TMEM108 IGF2BP2 NAV3 PKM RPLP1 RPS29 OS9 RAB11FIP1 PPP1R21 ARHGAP12 ABL2 TMBIM6 FOXO1 PRKAA2 ADGRV1 SEMA3C TNFRSF21 FMNL2 TRIM66 STXBP5 RNF213 ACTG1 ITPR2
FAT1 RPLP0 SNX24 PDXK PIGM DNAH14 ICA1 TAF7 LGALS3BP LGALS1 SLCO2B1 DHX34 EYA4 SWAP70 STAT3 SMYD3 CA8 GOT2 MMP15 SYTL2 ENOX1 URGCP MCC SRFBP1 RDX
DLG1 SREBF2 UBE2E1 RPS10 HIBADH CADM2 AREG MYO9A RPL36 POTEF MMAB SMAP1 BSG TERF2 RNF24 IMMP2L ADNP MAGED1 REV3L RPL18 TMEM106B R3HDM2 FOXP1 NAA15 VEZT
RPS3 TM7SF2 GLS2 PDK4 KLHL29 PAPSS2 PRKCB ARHGAP32 ALCAM ITGB1 ANKRD12 COL5A2 ZMAT4 TLE1 RALGPS1 TENM3 BORCS5 BABAM2 CTSD SLMAP KRT19 ERC2 PPM1H SMARCD3 GABRB3
NTN4 ATF7IP SEPTIN10 HPGD MYCBP2 TK1 ADGRG6 MTUS1 SKP1 CALR IL18 ZNF367 FAM81A CYB5R3 SLC4A8 PRSS23 RPS6 CEMIP2 POU2F1 GPCPD1 COBLL1 PTEN ALDH1A1 CD59 BTG1
GDA HM13 CTNNA2 ST6GALNAC3 PTPRG LSR HOMER2 UBE2H CD81 TNIK ZP3 MED12L CENPB UGCG SAMD4A STRBP RGS7 RPL11 CCNYL1 SEL1L3 TGM2 EDA RNF220 CPM PEG10
EPS8 TMCO1 RBM20 YWHAB TBL1XR1 KLHL13 SYT1 AHNAK LNX1 CHRM3 GAA SPTBN4 LIMCH1 NBEA RERE AHCYL1 AP2S1 PARD3 DPYSL2 PNRC1 SNX6 MAGI2 TLK1 KIF5C TCF20
ARHGAP9 ANK3 LRMDA AKR1C2 FTL PBX1 SERINC5 PHLDB2 TMEM164 FNDC3B MBNL1 ZC3H12C CALM1 METAP2 RPLP2 PPM1E GRIK5 METTL27 ATG10 ATP2B1 MARCHF9 GLCE SFTPA2 TFPI2 NHS
SPOP ZMYND8 ENTREP2 CYB5D2 TMCC1 ARSJ NR5A2 LMO7 SLC44A5 AKAP6 TTC7A ZC3H4 RPS17 PRKN DST RPS5 OSMR NMNAT2 AQP3 MYO1E PRKAR2A SYNPO IER3 COL26A1 GPRC5A
UBA1 ATP1B1 CXCL5 PPP2R2A DKK1 GSTP1 HDAC9 PDZD8 IARS2 USP9X SAR1B S100A10 PRPF8 RNF103-CHMP3 ARID5B DSPP DAPK2 DOCK5 ZBTB25 RAB3B DAG1 PTBP3 AP1S3 MEGF8 INPP4B

Down-regulated or lower (500):
AGAP1, CACNA2D1, IBTK, AGO2, DENND1A, CD44, TMEM117, ABCC3, DHDDS, NSMCE2, LCLAT1, PDIA3, ARHGAP21, MEGF9, ARHGAP11B, TNKS, PPP2R5C, PPIB, NAMPT, GPX2, SHANK2, PTGES2, PAFAH1B1, ARID1A, LPP,
RCOR1, UGDH, ZNF638, SFXN5, PUM3, LGR4, PCCA, ACER3, MYO18A, CPEB2, SCLT1, RPTOR, KRT7, EZR, MAN2A1, CEP112, MAML3, PSD3, COG7, CELF1, SPIDR, HIPK2, AKR1B10, FBXO11, MIS18BP1,
NUCKS1, QRICH1, IGSF11, HNRNPUL1, IGF2BP1, ARID1B, THADA, CDR2, LANCL1, LMNA, WDR62, CLASP1, ATAD2B, RAD18, TBK1, MUC5B, GPR39, ALDH3A2, LDLR, FCGBP, ITFG1, PLEKHA6, ATP1B3, GIGYF2, MUSK,
CHD1L, DCAF7, KMT2E, SFPQ, FADS2, COA1, PTPRA, BAIAP2L1, RHPN2, SPATS2L, IGFBP4, PMEPA1, PHACTR4, KDM6A, DIS3L, BRI3BP, YWHAZ, SYNE2, AVPI1, TOM1L2, ARID2, TOPBP1, TRAPPC9, ATE1, ACACA,
HNRNPU, WAPL, AATF, ACLY, TM4SF20, C5, FAM107B, ARHGAP5, ABHD3, PDE10A, SIPA1L3, RBL1, NRF1, FOXK2, EPB41L1, CERS6, NFATC3, ZBTB4, COPB1, ALDH3B1, RREB1, NUP98, PDE8A, RAPH1, JMJD1C,
CDK12, PCNX1, KIF21A, TRPC4AP, SETBP1, MPG, DSCAML1, MCM4, LAMB1, OLA1, EHBP1, MGST1, RASAL2, TM4SF1, TUBA1C, PLEC, ZSWIM6, TNS3, KANSL1, DCAF6, EXOC4, SLC3A2, MCU, SCD, ARHGEF28,
USP36, PCDHB16, VTI1A, TFCP2, FOSL1, KDM2A, RBM15, LRP10, RPRD2, CMSS1, HSPD1, RAB10, WWP1, CLEC16A, RFWD3, ECT2, GPR135, NFIA, METTL16, OPHN1, INVS, UNK, FAF2, BCAS3, TPT1,
NECTIN2, CNTNAP3B, HELLS, PBX3, PER2, SMG6, SYNRG, MKI67, ATP2A2, ABTB3, NCAPG2, BTBD7, CALU, PDE7A, ERCC6L2, ARHGAP26, SRPK2, PDE3A, KCMF1, CENPP, GALNT10, FARS2, ITGB5, TOP1, FCHSD2,
DEK, CMIP, GGNBP2, STIL, KIF13A, TMOD3, HDGF, UBE2K, HACD3, KANK1, SLC25A2, PDE7B, AKR1C3, MELK, IPO9, MAP2K4, PTK2, B4GALT1, VPS54, PROCR, MTDH, MTHFD1L, SLC22A3, BRCA1, COP1,
AFG2A, HJURP, PHGDH, NCOA2, FBXO17, MICAL3, HSPA8, TUBB, NFATC2IP, PRRC2B, ZNF609, SLC25A21, CENPK, CNOT10, PKP4, LGALS12, PRKCA, HSD17B11, TAOK1, PDIA6, VPS53, CDKAL1, WDFY3, WDR73, SETD5,
LRIF1, FUS, CRK, ASPM, SLC12A2, WWTR1, KRT81, GLIS3, PATJ, ATAD5, VCAN, NBAS, LARGE1, KIF1B, LRP6, TP53, ELF2, CEP128, RBM39, FGFR1, MPRIP, CLIP2, ENO1, HACD2, UBE2D2,
TENT2, GSPT1, SERPINA2, STK24, NAP1L4, PRC1, IPO7, MLXIP, DTL, PTPRM, BTRC, HIP1, DNMT1, PACS1, DPY19L1, TMPRSS4, MYO10, NASP, NPLOC4, HEATR1, NSD1, MRTFA, TAF15, TAF3, WDR20,
SMIM44, TUBA1B, AGR2, LRP8, MUC5AC, NUMB, SOS1, NCOR1, OPA3, GOLGA4, TMPO, LRPPRC, RIN2, MSI2, CHKA, EPHX1, SIN3A, POLA1, EXT1, PSMD5, ALDH3A1, JUP, MPZL1, FNBP4, CKAP5,
ATOSA, ABHD2, VIM, DNM1L, KIF20B, PDE4D, PDIA4, SRRM2, RRBP1, WNK1, NUP107, AQR, NRCAM, NSD2, VPS35L, MORF4L1, GOSR1, TOM1L1, NRG1, DLG5, STX8, KIF4A, RNF19A, TAPBP, SLC31A1,
GCNT2, APPBP2, HDLBP, GMDS, E2F3, MAP2K5, CSGALNACT1, SND1, PTPN12, CTBP2, ASPH, RFX7, CHD9, KIF18B, PSME4, SUPT6H, MAP7, TCF12, AP2A2, SUCLG2, ATAD2, QSER1, NFIB, PRKDC, TPM4,
TSKU, DYNC1H1, ASH1L, HMMR, MLPH, IARS1, ST6GAL2, SQSTM1, TNFRSF1A, XPO1, CDC27, RECQL, ERC1, PTPRJ, PUM2, TRIP12, CNTN1, RUSC2, SVIL, ITGA3, LLGL2, R3HDM1, FANCI, FAF1, PRR11,
GRAMD1B, SSH2, ACTR2, UBR4, RAP1B, ABCC2, MPHOSPH9, WDHD1, SPIRE1, MKLN1, CHD6, WIPF1, STIP1, DHRS3, KPNA6, TSPAN14, SLC7A11, CP, CACNA1D, AVL9, RBM3, MACF1, FAM222B, USP15, DNM1,
HSPA5, USP3, TBX18, TPX2, PICALM, ARID4B, GEN1, TACC1, CSE1L, PACSIN2, NAA25, RNF169, MED13, AP1G1, CPLX2, BIRC6, TKT, FANCA, AAGAB, UBA2, MYO5C, IKBIP, TBC1D8, LARP4B, KDELR1,
ECE1, CA12, CCDC138, BAZ2B, PITPNC1, PAPPA, UBE2G1, ZNF618, EGLN1, PDSS2, POC1B, PTPRK, SEPTIN9, TRA2A, INTS10, PARN, PDS5A, CDK6, VPS13B, RBFOX3, PHLPP1, KNTC1, WWOX, CCNY, ANKRD17,
TXN2, NCAPD2, CLIP1, KPNB1, HECTD4, CENPF, MYADM, MDM2, SLC7A5, NEIL3, LPGAT1, TFDP2, GPATCH8, ST3GAL3, AGO3, SRPK1, KNL1, BAZ1B, BRIP1, FOXK1, TOP2A, SLC25A13, GCLC, KIF13B, CKAP4

Set: A549 CUDC-907 100NM 24H
